# UNC-0646

Organism: Homo sapiens
Source: Harmonizome dataset LINCS L1000 CMAP Chemical Perturbation Consensus Signatures
Set type: small molecule perturbation
Association: gene-small molecule associations by differential expression of gene following small molecule perturbation
Measurement: gene expression by L1000 assay

Increased expression (1):
NR3C1
